Organism: Homo sapiens
Source: ChEA3 benchmark signatures
Content: genes that go down after a single transcription factor is knocked out, knocked down or overexpressed (GEO study)

Genes (120):
PTMA, NRP1, NCKAP1, STMN1, B2M, FLOT1, BMP4, RPL5, YWHAQ, RACK1, RPS18, B4GALT5, CRIM1, DHFR, RPL35A, FAM3C, MYL12B, CD55, RPS4X, RPL3, TMEM123, TGFB2, CNN3, EEF1A1, RPL26,
DEK, MT-CO1, MAPK14, DKK1, RPLP0, NNMT, RPL23, ACTN4, ANXA2, H6PD, IGFBP7, SOX4, CCDC80, BASP1, MYH9, CNIH1, TACSTD2, RPL10A, CD44, COL12A1, CHCHD2, THBS1, HEG1, CD151, ENO1,
FSTL1, RPS11, MTPN, RPL37, TGM2, TWSG1, SPTBN1, RPL39, RPL13A, TIMP3, PTTG1IP, RPS8, RPL7, CDC42EP3, MCTS1, CLIC4, RPL12, TXNIP, PTP4A1, VIM, RPS6, ATP1A1, HIPK2, CNN2, CD59,
MAF1, TXNRD1, MT-ND3, LAMP2, PDAP1, HMGN2, EFEMP1, SEPTIN11, ERP29, NR2F2, TNFSF10, APLP2, IFIT3, NEDD9, APP, COL8A1, RPLP1, ITGA5, CAV2, CALM2, MTA2, RPL15, EDIL3, RBM3, TPT1,
RPL11, TMSB4X, RPS3A, RPL37A, HLA-E, ENPP1, RPL31, FN1, ANKRD1, EEF1G, GPRC5A, DPYSL2, RPL7A, RPS27A, CAV1, IDS, IFIT2, PTPRG, LIMCH1, LAPTM4A

Experiment: BNC2 SIRNA MDAMB231 HUMAN GSE79586 RNASEQ DOWN
